Set: BRD-K95976153_-666_HA1E_6.0_h_10.0_um
Species: Homo sapiens
Database: Harmonizome dataset LINCS L1000 CMAP Signatures of Differentially Expressed Genes for Small Molecules
Set type: small molecule perturbation
Association: gene-small molecule associations by differential expression of gene following small molecule perturbation
Measurement: gene expression by L1000 assay

Increased expression (45):
CRP ADIRF FZD10 SCD PHLDA1 PCK1 KRT23 KLF11 FCGR2B LDLR TFPI2 EPAS1 PTN SCGB1D2 ORC1 ISOC1 DIPK1A MCAM INSIG1 1060P11.3 ALDOB SPON2 MTSS1 ACKR3 SLC38A2
CHAC1 VEGFA ENPEP VNN1 H2BC8 PLA2G2A SLC30A1 RNASE6 MME FTH1 GRB7 SERPINB2 VCAN RHOB GDF15 DENND1B ARG2 PDGFRA FOS CFD

Decreased expression (36):
- ABCC3 (ATP binding cassette subfamily C member 3)
- ANXA3 (annexin A3)
- BST2 (bone marrow stromal cell antigen 2)
- CCL19 (C-C motif chemokine ligand 19)
- CD59 (CD59 molecule (CD59 blood group))
- CDH2 (cadherin 2)
- CPVL (carboxypeptidase vitellogenic like)
- DKK1 (dickkopf Wnt signaling pathway inhibitor 1)
- DLD (dihydrolipoamide dehydrogenase)
- G3BP1 (G3BP stress granule assembly factor 1)
- GPRC5A (G protein-coupled receptor class C group 5 member A)
- HACD2 (3-hydroxyacyl-CoA dehydratase 2)
- HIGD2A (HIG1 hypoxia inducible domain family member 2A)
- HOXC6 (homeobox C6)
- IKZF1 (IKAROS family zinc finger 1)
- IQGAP1 (IQ motif containing GTPase activating protein 1)
- LEF1 (lymphoid enhancer binding factor 1)
- LOXL1 (lysyl oxidase like 1)
- MET (MET proto-oncogene, receptor tyrosine kinase)
- MGP (matrix Gla protein)
- MMP7 (matrix metallopeptidase 7)
- MPZL1 (myelin protein zero like 1)
- NEBL (nebulette)
- NEDD9 (neural precursor cell expressed, developmentally down-regulated 9)
- NRN1 (neuritin 1)
- PAICS (phosphoribosylaminoimidazole carboxylase and phosphoribosylaminoimidazolesuccinocarboxamide synthase)
- PIK3C2B (phosphatidylinositol-4-phosphate 3-kinase catalytic subunit type 2 beta)
- PRR7 (proline rich 7, synaptic)
- PSMB8 (proteasome 20S subunit beta 8)
- RRP12 (ribosomal RNA processing 12 homolog)
- S100A10 (S100 calcium binding protein A10)
- SLIT2 (slit guidance ligand 2)
- STOM (stomatin)
- TCN1 (transcobalamin 1)
- TGFBR2 (transforming growth factor beta receptor 2)
- TSPYL5 (TSPY like 5)
